Organism: Homo sapiens
Source: Enrichr library LINCS L1000 Chem Pert
Set type: genes differentially expressed after treatment with a drug or compound
Resource: https://clue.io/

Up-regulated or higher (19):
APMAP, ATOSB, ATP6V1D, BTF3P11, CCND2, DPF2, GRN, IGHM, IL16, ITGB2, L1CAM, NRXN2, RAD50, RASA1, SHTN1, SMYD3, TANK, TRPM3, ZNF589

Down-regulated or lower (20):
ARHGAP25 ASB1 ATP6V1A AVEN BCLAF1 CAPN10 CHD8 COL5A3 DEPDC5 DPT GOLGB1 GYG2 HNRNPH2 IFT74 LSR MRPS16 PIN1 RETREG2 USP7 ZNF586

Gene set: CPC017 NPC 24H-tyrphostin 47-10.0
